Organism: Homo sapiens
Source: Harmonizome dataset Tahoe Therapeutics Tahoe 100M Perturbation Atlas
Set type: drug perturbation
Association: gene-drug perturbation associations by differential expression of gene following drug perturbation
Measurement: gene expression by RNA-seq

Increased expression (100):
IGFBP3, FTH1, FN1, CDH13, CXCL8, NDRG1, CADM1, KCNMA1, TIMP3, VEGFA, JARID2, EEF2, NKAIN3, PLEC, IER3, TGFBI, COL6A3, TRIO, RPS6, COL6A1, GOLGA4, SPOCK1, PPP1R15A, STC2, SQSTM1,
RND3, ASAP1, SEMA5A, IRF1, COL5A1, COL6A2, FNDC3B, NAV2, ADAMTS6, GOLGB1, TNFAIP3, NALF1, ANKRD11, FLNA, MYH9, HIVEP2, NEDD4L, RPL13A, MTDH, TTC3, ZSWIM6, HDAC9, RPL11, FMNL2, FNIP1,
MYO10, CALD1, ACTG1, SOD2, F3, GFPT1, BHLHE40, ATF4, CAMTA1, MACF1, EIF4G1, RPS2, TMEM158, EGFR, EFNA5, HYOU1, HIPK2, BRD2, LRRFIP1, CMIP, YARS1, EGR1, GARS1, SPTBN1, LPP,
AGPAT5, NFKBIA, CUX1, ADM, HM13, IARS1, ATXN1, HSPA9, RPS12, AGAP1, TARS1, SESN2, SUPT3H, CD109, CLMP, SFTPA2, RABGEF1, FGFR1, FOXP1, PTPRG, ITPR3, REV3L, DDIT4, RPL37A, AAK1

Decreased expression (100):
- HSPA5 (heat shock protein family A (Hsp70) member 5)
- GAPDH (glyceraldehyde-3-phosphate dehydrogenase)
- COL1A1 (collagen type I alpha 1 chain)
- MT2A (metallothionein 2A)
- VIM (vimentin)
- SERPINE1 (serpin family E member 1)
- CD44 (CD44 molecule (IN blood group))
- UBC (ubiquitin C)
- PLOD2 (procollagen-lysine,2-oxoglutarate 5-dioxygenase 2)
- ENO1 (enolase 1)
- LDHA (lactate dehydrogenase A)
- MT1X (metallothionein 1X)
- SPARC (secreted protein acidic and cysteine rich)
- TFPI (tissue factor pathway inhibitor)
- TMSB10 (thymosin beta 10)
- WWTR1 (WW domain containing transcription regulator 1)
- TM4SF1 (transmembrane 4 L six family member 1)
- STC1 (stanniocalcin 1)
- PARP14 (poly(ADP-ribose) polymerase family member 14)
- ITGA2 (integrin subunit alpha 2)
- TIMP1 (TIMP metallopeptidase inhibitor 1)
- PTMA (prothymosin alpha)
- MARCKS (myristoylated alanine rich protein kinase C substrate)
- CALU (calumenin)
- PKM (pyruvate kinase M1/2)
- HSP90B1 (heat shock protein 90 beta family member 1)
- ELL2 (elongation factor for RNA polymerase II 2)
- RPS27A (ribosomal protein S27a)
- ITGB1 (integrin subunit beta 1)
- ARRDC3 (arrestin domain containing 3)
- CANX (calnexin)
- ANTXR2 (ANTXR cell adhesion molecule 2)
- CLIC4 (CLIC family member 4)
- SAMD9 (sterile alpha motif domain containing 9)
- CALM1 (calmodulin 1)
- ASPH (aspartate beta-hydroxylase)
- STAT1 (signal transducer and activator of transcription 1)
- B2M (beta-2-microglobulin)
- RIGI (RNA sensor RIG-I)
- EIF4A1 (eukaryotic translation initiation factor 4A1)
- SMAD3 (SMAD family member 3)
- HMGA2 (high mobility group AT-hook 2)
- RAD21 (RAD21 cohesin complex component)
- JUN (Jun proto-oncogene, AP-1 transcription factor subunit)
- HAS2 (hyaluronan synthase 2)
- RPL23 (ribosomal protein L23)
- KLF7 (KLF transcription factor 7)
- PCBP2 (poly(rC) binding protein 2)
- ZBTB20 (zinc finger and BTB domain containing 20)
- INHBA (inhibin subunit beta A)
- KDM3A (lysine demethylase 3A)
- DPYSL3 (dihydropyrimidinase like 3)
- MX2 (MX dynamin like GTPase 2)
- ARL6IP1 (ARL6 interacting reticulophagy regulator 1)
- SLC16A1 (solute carrier family 16 member 1)
- ZNF292 (zinc finger protein 292)
- PLAUR (plasminogen activator, urokinase receptor)
- ECE1 (endothelin converting enzyme 1)
- JAK2 (Janus kinase 2)
- DUSP6 (dual specificity phosphatase 6)
- GNAI3 (G protein subunit alpha i3)
- COL1A2 (collagen type I alpha 2 chain)
- MAP4K4 (mitogen-activated protein kinase kinase kinase kinase 4)
- ICAM1 (intercellular adhesion molecule 1)
- ACTN4 (actinin alpha 4)
- ERO1A (endoplasmic reticulum oxidoreductase 1 alpha)
- PGK1 (phosphoglycerate kinase 1)
- LAMC1 (laminin subunit gamma 1)
- IGFBP7 (insulin like growth factor binding protein 7)
- SLC7A2 (solute carrier family 7 member 2)
- KIAA1217 (KIAA1217)
- AHNAK (AHNAK nucleoprotein)
- TOP2A (DNA topoisomerase II alpha)
- TFG (trafficking from ER to golgi regulator)
- NRP1 (neuropilin 1)
- ATL1 (atlastin GTPase 1)
- HMGB2 (high mobility group box 2)
- GBP1 (guanylate binding protein 1)
- CALR (calreticulin)
- ANXA2 (annexin A2)
- CUL4B (cullin 4B)
- NUCKS1 (nuclear casein kinase and cyclin dependent kinase substrate 1)
- SERINC3 (serine incorporator 3)
- PRELID2 (PRELI domain containing 2)
- PDIA3 (protein disulfide isomerase family A member 3)
- IFI44 (interferon induced protein 44)
- MYL6 (myosin light chain 6)
- OSMR (oncostatin M receptor)
- S100A10 (S100 calcium binding protein A10)
- SEPTIN7 (septin 7)
- ERAP2 (endoplasmic reticulum aminopeptidase 2)
- RHEB (Ras homolog, mTORC1 binding)
- IFIH1 (interferon induced with helicase C domain 1)
- CD82 (CD82 molecule)
- NFE2L1 (NFE2 like bZIP transcription factor 1)
- COXFA4L3 (cytochrome c oxidase associated subunit FA4L3)
- PJA2 (praja ring finger ubiquitin ligase 2)
- TAGLN2 (transgelin 2)
- SLC25A36 (solute carrier family 25 member 36)
- UBE2V1 (ubiquitin conjugating enzyme E2 V1)

Gene list: Niclosamide (olamine)_HS-578T
Niclosamide (olamine) perturbation in HS-578T cell line (Tahoe Therapeutics)
